Gene set: Moderate Dysplasia Mucosa Conversion GSE72627 1
Species: Homo sapiens
Database: Enrichr library RNAseq Automatic GEO Signatures Human
Study: GSE72627
Set type: genes differentially expressed between conditions of a GEO RNA-seq study

Up-regulated or higher (250):
AC007326.1, AC016577.1, AC073065.3, AC083899.3, AC141586.5, AC145212.2, AC243687.1, ACKR4, ADAM12, ADAMTS12, ALPK2, ANXA2P2, AP003419.11, APOL2, AQP9, ARL11, ARSI, ASAH2, ASCL2, ATP6V1E2, BASP1, BEX3, BRIX1, BTG3, BYSL,
C12orf76, C1QTNF6, CARHSP1, CASP4, CCDC191, CCL11, CCN4, CD1B, CD1C, CD69, CD80, CDC7, CDCA7, CFAP45, CHEK1, CHI3L1, CHMP5, CHST2, CIP2A, CLEC5A, CLEC7A, CMPK2, COPZ2, CSRP2, CSTA,
CTD-2026D20.3, CTD-2192J16.17, CTD-2369P2.10, CTHRC1, CXCL10, CXCL11, DDX12P, DDX39A, DEFB103A, DEFB103B, DEFB4A, DGCR6, DNAH8, DNMT1, DPY19L2P1, DUSP14, DUSP18, DYNLL1, ECEL1, EFR3B, EIF4E, EIF5A2, EMG1, ENTPD7, ERMN,
ERP27, ETV7, EVA1A, EXOC3L4, F2RL2, F8A3, FAM25A, FAM25C, FAM89A, FAP, FAR2P2, FAS, FCGR3B, FPR2, GBP1, GBP1P1, GBP5, GGH, GK, GLDC, GLIPR1, GPATCH4, GPHRA, GPR15LG, H2AC18,
HENMT1, HLA-DQB1, HMGA2, HMGB1P3, HMGB1P5, HMGN2P46, HOXC4, HOXD11, HTATIP2, ID1, IDO1, IFI35, IFI44, IFI44L, IFI6, IFIH1, IFIT1, IFIT3, IFNWP19, IFT43, IGFL1, IGFN1, IL36RN, IL38, INHBA,
ITGAX, ITPA, KRT42P, LAP3, LBX2, LDHAL6CP, LIPG, LYPD1, MAP4K4, MED21, MED8, METTL6, MMP1, MMP10, MMP13, MPHOSPH6, MSANTD3, MX2, MYBL2, MYCBPAP, MYL5, NAA20, NLRP7, NMI, NOCT,
NSUN4, OAS1, OASL, ODC1, OVCA2, P2RX5, P4HA3, PAG1, PARP12, PLA2G4D, PLAUR, PMFBP1, PMS2P4, PNPT1, POLE2, POLR2J4, POSTN, PPIC, PPIF, PROCA1, PSMB2, PSMC1, PSMC2, PSMC3IP, PSORS1C1,
PTGES, PTPN2, RAB24, RAB5IF, RDH16, RGS1, RGS2, RGS20, RIGI, RMI2, RNF168, RP11-147I3.1, RP11-330H6.5, RP11-51O6.1, RP11-762I7.5, RP4-583P15.15, RPL23AP2, RPL39L, RPS15AP12, RSAD2, SEM1, SEMA7A, SERPINB8, SERPINE1, SHCBP1,
SIRPB1, SKA2, SLC26A9, SLC30A4, SLC31A2, SLC4A1, SMCO2, SMIM11B, SNHG28, SOCS3, SP100, SP110, SPP1, SPRR4, SRRM5, STAG3L4, STX11, SULT1B1, SUMO2P1, SWI5, TACC3, TBC1D31, TCEAL9, TIPIN, TMEM11,
TMEM126A, TMEM45A, TMEM62, TNFRSF12A, TNIP2, TRAPPC2B, TREM1, TRIM22, TTC39A, TTLL5, TTPAL, TYMP, UBE2C, UBE2L6, UPF3AP2, USP18, VNN2, VSIG8, WDR53, WIPI1, WNT2, XAF1, YBEY, ZNF497, ZNF597

Down-regulated or lower (250):
PLIN1, KRT4, OPLAH, ADGRL3, TXNIP, FN3K, ADCYAP1R1, RBP4, FOXC2, ADGRB3, IGF2, LRRC2, CAMK2N1, CGNL1, PLPP3, PTGIS, CCDC190, CXCL17, ATOH8, ADAMTSL1, GFRA1, PWWP3B, GSN, LRIG1, TNMD,
MFAP4, ECM1, PAX9, WNK4, NRG2, SNX31, TMEM201, MUC21, TAFA5, ISM1, ACTG2, ROR1, PCDH19, ELF3, NDNF, PHYHIP, GREM2, PMP2, SORCS1, TMC4, GRIN3A, PRR15L, FUT6, ANKRD20A2P, PYGB,
F8, CEACAM1, KCNJ5, ALDH6A1, ALDH1A2, SBSPON, PI16, TYRP1, DIO3, CLDN11, MYLIP, MITF, APOD, TRIM2, TRARG1, PPDPFL, PIGR, LEPR, TSPAN6, F13A1, BCHE, CADM2, CYP4B1, IGHV1-3, CCDC85A,
TSPAN8, GPD1, CRISP3, AMPD1, SEMA3B, PDE8B, VIT, SLITRK2, CAPN5, CYBRD1, PITX1, PID1, RNF112, ATP6V0A4, TMEM132C, PLAAT5, PRIMA1, PLEKHA6, ARHGEF16, ABCA8, LRRN4CL, CCDC68, MPZ, CFD, PLIN4,
TSHZ2, ALDH1L1, DIAPH2, NRCAM, NTNG1, PDGFD, MAOB, PTK6, KRT8, KCNIP2, TFAP2B, KCTD12, AC084219.2, PLEKHB1, TMEM47, FAM3D, GALNT12, SEMA3D, KRT7, GATM, EPHX1, SIX1, RCAN2, BTC, TJP3,
TCEAL2, SCN7A, FGF10, SLITRK5, TMEFF2, LTF, BHLHE41, LDOC1, MAP10, ITGBL1, WASF3, KRT19, IGHV4-28, CP, CNN1, FBLN1, SPRY1, SORBS2, TF, AOC3, CPED1, FMO2, CD209, IL33, FAM107A,
PRKG2, PLS1, RHOU, OSR1, PADI1, ANKRD20A3P, PCP4L1, CRNN, WFDC2, SUN2, SFRP5, PLP1, IGHV4-55, KCNA3, NTM, LYVE1, PRX, TNFSF15, CH17-60O17.5, RP11-467J12.4, NELL1, SCIN, ADH1B, FGF1, LGR5,
IGFBP5, KLF15, ACSS3, AOX1, MAL, ALDH3A1, SP5, FAM3B, NRXN1, CORO2B, SESN1, LDB2, CIDEC, PCK1, IGHV3-20, C3, GALNT5, GPER1, IGHV3-30, LMO3, TMEM255A, IGHJ4, CNTFR, NPY1R, ETNK2,
GPRASP1, CA14, MAN1A1, HYAL1, DKK2, NTRK2, NR3C2, ADH1C, GYS2, FZD7, PWWP2B, SOD3, USP51, CHADL, TSPAN1, SYT8, SLC60A1, CDC14A, HHIP, SH3BGRL2, RP11-903H12.5, SRPX, C7, PCOLCE2, TLL1,
EMILIN3, PCDH9, TIMP3, MAMDC2, SEMA3G, SCARA5, CADM3, LPL, CLCA4, ST6GALNAC1, MUC20, CHRDL1, CDH19, IRX6, SACK1E, PTN, TCN1, MEIS1, EPS8L2, BARX2, NPIPA3, PNPLA2, TRIL, KIT, SULT1C4
